# CPC006 SKM1 6H-pkcbeta inhibitor-10.0

Organism: Homo sapiens
Source: Enrichr library LINCS L1000 Chem Pert
Set type: genes differentially expressed after treatment with a drug or compound
Resource: https://clue.io/

Up-regulated or higher (105):
- AAGAB (alpha and gamma adaptin binding protein)
- ACAA2 (acetyl-CoA acyltransferase 2)
- ADH5 (alcohol dehydrogenase 5 (class III), chi polypeptide)
- AHNAK (AHNAK nucleoprotein)
- ALDH18A1 (aldehyde dehydrogenase 18 family member A1)
- ALDH6A1 (aldehyde dehydrogenase 6 family member A1)
- ANKRA2 (ankyrin repeat family A member 2)
- AOX1 (aldehyde oxidase 1)
- AP1M2 (adaptor related protein complex 1 subunit mu 2)
- AP1S1 (adaptor related protein complex 1 subunit sigma 1)
- AQP1 (aquaporin 1 (Colton blood group))
- ARHGAP28 (Rho GTPase activating protein 28)
- ARID4B (AT-rich interaction domain 4B)
- ARIH1 (ariadne RBR E3 ubiquitin protein ligase 1)
- ASB4 (ankyrin repeat and SOCS box containing 4)
- ASIC2 (acid sensing ion channel subunit 2)
- ASMT (acetylserotonin O-methyltransferase)
- ASXL2 (ASXL transcriptional regulator 2)
- ATG9A (autophagy related 9A)
- ATOX1 (antioxidant 1 copper chaperone)
- ATP9A (ATPase phospholipid transporting 9A)
- ATXN10 (ataxin 10)
- BBS4 (Bardet-Biedl syndrome 4)
- BGN (biglycan)
- BMP10 (bone morphogenetic protein 10)
- BMP5 (bone morphogenetic protein 5)
- BMP7 (bone morphogenetic protein 7)
- BNC2 (basonuclin zinc finger protein 2)
- BRD3OS (BRD3 opposite strand)
- C1orf35 (chromosome 1 open reading frame 35)
- CACNA1I (calcium voltage-gated channel subunit alpha1 I)
- CALU (calumenin)
- CAPZA2 (capping actin protein of muscle Z-line subunit alpha 2)
- CCHCR1 (coiled-coil alpha-helical rod protein 1)
- CCL5 (C-C motif chemokine ligand 5)
- CD55 (CD55 molecule (Cromer blood group))
- CD86 (CD86 molecule)
- CD8A (CD8 subunit alpha)
- CDC40 (cell division cycle 40)
- CDK16 (cyclin dependent kinase 16)
- CINP (cyclin dependent kinase 2 interacting protein)
- CLCNKB (chloride voltage-gated channel Kb)
- CLDN7 (claudin 7)
- CLN8 (CLN8 transmembrane ER and ERGIC protein)
- CMAS (cytidine monophosphate N-acetylneuraminic acid synthetase)
- CNPPD1 (cyclin Pas1/PHO80 domain containing 1)
- COCH (cochlin)
- COPZ2 (coat protein complex I subunit zeta 2)
- COX7C (cytochrome c oxidase subunit 7C)
- CPA2 (carboxypeptidase A2)
- CPN2 (carboxypeptidase N subunit 2)
- CRBN (cereblon)
- CREB3L1 (cAMP responsive element binding protein 3 like 1)
- DBI (diazepam binding inhibitor, acyl-CoA binding protein)
- DKFZP434A062 (uncharacterized LOC26102)
- DLK2 (delta like non-canonical Notch ligand 2)
- DMWD (DM1 locus, WD repeat containing)
- DNAI2 (dynein axonemal intermediate chain 2)
- DNASE1L1 (deoxyribonuclease 1 like 1)
- DSG2 (desmoglein 2)
- EBAG9 (estrogen receptor binding site associated antigen 9)
- EDA2R (ectodysplasin A2 receptor)
- EHD1 (EH domain containing 1)
- EHMT1 (euchromatic histone lysine methyltransferase 1)
- EPOR (erythropoietin receptor)
- FGFR4 (fibroblast growth factor receptor 4)
- FRMPD1 (FERM and PDZ domain containing 1)
- GABRR2 (gamma-aminobutyric acid type A receptor subunit rho2)
- GDI2 (GDP dissociation inhibitor 2)
- GNL3L (G protein nucleolar 3 like)
- HDC (histidine decarboxylase)
- HEBP1 (heme binding protein 1)
- HLF (HLF transcription factor, PAR bZIP family member)
- HLTF (helicase like transcription factor)
- HOXA11 (homeobox A11)
- HRH1 (histamine receptor H1)
- HUS1 (HUS1 checkpoint clamp component)
- IFT81 (intraflagellar transport 81)
- LAMB4 (laminin subunit beta 4)
- LSM14A (LSM14A mRNA processing body assembly factor)
- LST1 (leukocyte specific transcript 1)
- MARS1 (methionyl-tRNA synthetase 1)
- MLEC (malectin)
- MYO1F (myosin IF)
- NALF2 (NALCN channel auxiliary factor 2)
- NAXD (NAD(P)HX dehydratase)
- NPAS2 (neuronal PAS domain protein 2)
- NPEPL1 (aminopeptidase like 1)
- OGFOD2 (2-oxoglutarate and iron dependent oxygenase domain containing 2)
- PAPPA2 (pappalysin 2)
- PCDH1 (protocadherin 1)
- PELO (pelota mRNA surveillance and ribosome rescue factor)
- PKIG (cAMP-dependent protein kinase inhibitor gamma)
- PKLR (pyruvate kinase L/R)
- RAB31 (RAB31, member RAS oncogene family)
- RBMX (RNA binding motif protein X-linked)
- SLC22A1 (solute carrier family 22 member 1)
- SLC26A1 (solute carrier family 26 member 1)
- SOX11 (SRY-box transcription factor 11)
- SZRD1 (SUZ RNA binding domain containing 1)
- TAF6 (TATA-box binding protein associated factor 6)
- TMT1A (thiol methyltransferase 1A)
- XBP1 (X-box binding protein 1)
- XPNPEP2 (X-prolyl aminopeptidase 2)
- ZNF10 (zinc finger protein 10)

Down-regulated or lower (74):
CYP2A7, HDAC6, KHDRBS3, NRXN3, COL4A3, AIMP1, NFKBIE, GTF2H3, ZSCAN2, ACVRL1, HSPA1A, PRAMEF11, ACTB, IPO9, DHRS12, IGHM, ACO2, TPI1, IER3, GOLGA1, IDS, SLC35F2, DUSP1, BTG4, ABCD3,
ARG2, ZNHIT2, KCND3, SMYD3, FERMT2, IL15, SLC25A16, HSPH1, ALDH1A2, PRB1, PIH1D1, CCNF, CAST, EPS8, CAMSAP1, HTR3A, ADA, EIF3G, CCNA2, ZWILCH, ATP9B, NRG1, IL6ST, KAT7, ESR1,
ADCK2, FAM120A, ARHGEF10, BIRC2, CA4, PRY, EPHX2, LHCGR, FCGR2C, ATF5, ZSCAN18, PSMC6, ADAM11, TMEM258, TFDP1, FGF13, PTK2B, DHRS2, ACVR2B, MOCS2, MTERF3, AFP, BZW1, BAZ2A
